# GSE157594 5 V 7 NICOTINAMIDE MOUSE

Organism: Mus musculus
Source: Enrichr library RummaGEO DrugPerturbations 2025
Set type: genes differentially expressed after treatment with a drug or compound
Resource: https://rummageo.com/

Up-regulated or higher (1558):
2900026A02Rik, A1cf, Aadac, Aars1, Abat, Abca1, Abcb10, Abcb11, Abcb6, Abcc2, Abcc3, Abcc6, Abcd2, Abce1, Abcg5, Abcg8, Abhd15, Ablim3, Acaa2, Acaca, Acad11, Acadsb, Acadvl, Acbd5, Ackr5,
Acot7, Acox1, Acox2, Acp1, Acp5, Acsf2, Acsl1, Acsl5, Acsm1, Acsm5, Actr6, Adam11, Adam23, Adamts13, ADH1C, Adh4, Adh5, Adh7, Adi1, Adipor2, Adk, Adra1b, Adrb3, Adrm1, Adss1,
Adtrp, Afm, Afmid, Agfg2, Agmat, Agmo, Agpat2, Agt, Agxt, Agxt2, Ahctf1, Ahcy, Ahr, Ahsg, Ak2, Ak3, Akap1, Akr1d1, Akt2, Alas2, Alb, Alcam, Aldh1b1, Aldh1l1, Aldh2,
Aldh7a1, Alg11, Als2, Ambp, Amdhd1, Amfr, Amigo2, Ampd1, Ang, Angptl3, Angptl6, Ank, Anp32a, Antxr2, Anxa6, Aox1, Ap3m1, Ap3s1, Apcs, Apex1, Apoa1, Apoa2, Apoa5, Apob, Apobec1,
Apoc1, Apoc2, Apoc3, Apoc4, Apoe, Apof, Apoh, Apom, Aqp8, Aqp9, Arap1, Arf5, Arfgap2, Arhgap23, Arhgap35, Arhgap5, Arhgef19, Arhgef26, Arhgef37, Arid5b, Arl1, Arl4a, Arl5a, Arl5b, Arrdc3,
Arsa, Asgr2, Asic5, Asl, Aspg, Aspscr1, Tat, Atf4, Atf5, Atf6, Atg101, Atg14, Atg16l1, Atg3, Atg5, Atg9a, Atl2, Atl3, Atoh8, Atp11c, Atp13a3, Atp7b, Atp8b1, Aup1, Aurka,
Avpi1, Avpr1a, Azgp1, B2m, B3gat3, B4galnt1, Baat, Baiap2l1, Baz1a, Bbox1, Bcar3, Bccip, Bche, Bckdhb, Bcl3, Bet1, Bfar, Bhmt, Bhmt2, Birc2, Bloc1s5, Blvrb, Bmp1, Bmp10, Bmp5,
Bnip1, Bnip2, Bnip3, Bnip3l, Brix1, Bst2, Btd, Btf3, C1qa, C1qb, C1qc, C1rl, C2cd2, C6, C8a, C8b, C8g, Ca1, Ca5a, Ca8, Cab39l, Cables2, Cadm3, Cald1, Caln1,
Calu, Camk1d, Cant1, Cpb2, Card6, Carhsp1, Ca3, Cars1, Casp3, Casp7, Cbr1, Cbs, Ccdc25, Ccdc80, Ccm2, Ccnf, Cd1d1, Cd207, Cd302, Cd47, Cd5l, Cd82, Cdadc1, Cdc34, Cdc42ep4, Cdc50a,
Cdc50b, Cdh2, Cdk17, Cdo1, Cdv3, Cebpa, Cebpb, Cebpe, Cebpg, Cecr2, Cenpv, Cep85l, Cept1, Cers2, CES3, Cfb, Cfh, Cfi, Cgn, Chchd1, Chchd10, Chkb, Chn2, Chp1, Chsy3,
Cideb, Cimap1b, Cimip3, Clcn2, Cldn1, Cldn14, Cldn3, Clec1b, Clec4f, Clec4g, Clpx, Clu, Cluh, Cmas, Cmtm8, Cnbp, Cnih1, Cnmd, Col18a1, Colec10, Colec11, Colec12, Colgalt1, Comt, Copb1,
Copz1, Coq8a, Cp, Cpeb2, Cped1, Cpn2, Cps1, Cpsf1, Cr1l, Crcp, Creb3l3, Crebl2, Creg1, Crem, Crip2, Crls1, Crot, Cry1, Csk, Csrp3, Ctdsp1, Scp2, Cth, Ctif, Ctsc,
Ctsh, Ctsl, Ctso, Ctsz, Cul2, Cul4a, Cwf19l1, Cxadr, Cxcl12, Cyb5a, Cyb5r3, Cpn1, Cyp17a1, CYP21A2, Cyp26a1, Cyp27a1, Cyp2e1, CYP2F1, Cyp2r1, Cyp39a1, Cyp4v3, Cyp7a1, Cyp7b1, Cyp8b1, Daam1,
Dad1, Dbi, Dcaf10, Dcaf11, Dcaf5, Dcakd, Dcn, Dctpp1, Dcun1d1, Ddi2, Ddrgk1, Ddt, Ddx28, Ddx50, Decr2, Dennd2b, Dennd4a, Dennd5b, Depp1, Deptor, Derl2, Desi1, Dexi, Dgat2, Dhcr24,
Dhcr7, Dhdh, Dhrs1, Dhrs7, Dhrs9, Dhx36, Dhx58, Diaph1, Dipk2a, Dlc1, Dmgdh, Dnajb4, Dnajb9, Dnajc25, Dnajc3, Dnase1l3, Dnase2a, Dnase2b, Dnmbp, Dnpep, Dock4, Dop1b, Dpagt1, Gpt, Dpp4, Dpp9,
Dpy19l1, Dpyd, Dpys, Dsc2, Dsg2, Dtx3l, Dusp10, Dusp16, E2f8, Ebp, Ebpl, Ece1, Echdc1, Echdc3, Echs1, Eci2, Ecm1, Edem1, Edem2, Eef1a1, Eef1b2, Eef2, Eepd1, Efhd2, Egfr,
Egln2, Egr1, Ehd3, Lbp, Ei24, Eif2b4, Eif2d, Eif2s2, Eif3d, Eif3e, Eif3i, Eif4ebp1, Eif4ebp2, Eif4ebp3, Eif4g1, Eif5a, Elk4, Ell, Ell2, Eloa, Elovl2, Elovl5, Enho, Epb41l4b, Epha1,
Ephx1, Ephx2, Eppk1, Eprs1, Erap1, Erbb3, Erg28, Ern1, Erp44, Esrp2, Etfa, Etfbkmt, Etfdh, Etnk2, Etnppl, Eva1a, Evi5, F10, F12, F13b, F7, F8, F9, Faah, Fabp1,
Fabp2, Fads1, Fads2, Fads6, Faf2, Fah, Fam114a1, Fam162a, Fam20a, Fam234b, Fam3c, Fam47e, Fam89a, Fancf, Fas, Fau, Fbxo21, Fbxo31, Fbxo34, Fcf1, Fdft1, Fdps, Fdx1, Fech, Fermt2,
Fetub, Fga, Fgb, Fgd6, Fgf21, Fgfr2, Fgg, Fgl1, Fhad1, Fhip2a, Fkbp8, Flt4, Fmo5, Fn1, Fndc3a, Fndc4, Foxa1, Foxa2, Foxa3, Foxn3, Foxp2, Fpgs, Fpr1, Fsaf1, Ftcd,
FTL, Ftsj1, Ftsj3, Fxyd1, Gabbr2, Gadd45gip1, Gamt, Gata4, Gata6, Gc, Gbe1, Gcat, Gcdh, Gcgr, Gch1, Gchfr, Gdap2, Gdf2, Gemin2, Gfer, Gfra1, Gfus, Ggcx, Ggnbp2, Galt,
Gimd1, Gjb1, Gjb2, Gjc3, Glce, Glo1, Gls2, Glt1d1, Gltpd2, Glud1, Gne, Gnl3, Gnmt, Gnpnat1, Golga7, Golim4, Gorasp2, Got1, Got2, Gpam, Gpat4, Gpihbp1, Gpld1, Gpr155, Gprin3,
Gpt2, Gpx1, Gramd1c, Grb14, Grb7, Grn, Grpel1, Gsap, Gsdmd, Gstk1, Gsto1, Gstt1, Gstz1, Gtf2a2, Gtf2e1, Gtf2ird1, Gucd1, Gypc, Gys2, Gzf1, H13, H6pd, Haao, Habp2, Habp4,
Hacd3, Hacl1, Hadha, Hagh, Hal, Hamp, Hand2, Hao1, Hapln4, Haus4, Hbp1, Hbs1l, Hc, Hdac11, Hdlbp, Hebp1, Heca, Hectd1, Helz2, Herc6, Hfe, Hgd, Hgfac, Hgsnat, Hhex,
Hhip, Hhipl2, Hibch, Hint1, Hjurp, Hjv, Hmbs, Hmga1, Hmgcr, Hmgcs2, Hmgn5, Hnmt, Homer2, Hopx, Hp, Hpd, Hpgd, Hpn, Hpse, Hpx, Hsd11b1, Hsd17b10, Hsd17b12, Hsd17b13, Hsd17b2,
Hsd17b4, Hsd17b6, Hsd17b8, Hsd3b7, Hsdl2, Hsf2, Hsf4, Hspb8, Htatip2, Dap, Ibtk, Idh1, Idi1, Idnk, Ido2, Ier2, Iffo2, IFI27L2, Ifi35, Ifih1, Ifnar2, Igf1, Igf2bp1, Igfals, Igfbp1,
Igfbp2, Igfbp4, Igsf23, Ikbke, Ikbkg, Il17rc, Il18, Il1a, Il1r1, Il1rap, Il4ra, Il6ra, Ilrun, Immp1l, Immp2l, Impdh2, Inca1, Inf2, Inhba, Inhbc, Inpp4a, Insc, Insig1, Insig2, Insr,
Ints5, Iqgap2, Irf1, Irf2, Irf5, Irf6, Irf7, Irf9, Itih1, Itih2, Itih3, Itih4, Iyd, Josd1, Junb, Kalrn, Kank2, Kat2b, Kat8, Kcnab2, Kcnn2, Kctd21, Keap1, Khnyn, Kif1b,
Kif1c, Klb, Klf11, Klf15, Klf3, Klhdc3, Klhl21, Klkb1, Kmo, Kng1, Kpna1, Kpna2, Kpna3, Krt18, Krt8, Kyat1, Kyat3, Kynu, Larp1, Larp1b, Lcat, Ldah, Ldlr, Ldlrap1, Lect2,
Lgals3bp, Lgals8, Lgals9, Lgr5, Lhpp, Lhx2, Lhx6, Lifr, Lin7a, Lipc, Litaf, Lman1, Lonp2, Lpar6, Lpgat1, Lpin2, Lrat, Lrg1, Lrit1, Lrit2, Lrp1, Lrp2bp, Lrp5, Lrrc3, Lrrfip2,
Lsg1, Lsm6, Lsr, Lss, Ltbr, Lum, Lurap1l, Lyn, Lypla2, Lysmd3, Lyve1, Mab21l2, Maco1, Mad2l2, Magix, Man1a, Man2a1, Maob, Gck, Gckr, Map7d1, Marchf5, Marco, Marf1, Mars1,
Masp1, Masp2, Mat1a, Mavs, Mbl2, Mbnl1, Mcc, Mcfd2, Mcm10, Mctp2, Med8, Megf9, Meiob, Hgf, Mgmt, Mgst1, Mia2, Mia3, Mical2, Mid1ip1, Mif4gd, Mims2, Mip, Mix23, Mlkl,
Mlxipl, Mlycd, Mmd, Mmp14, Mmp15, Mmp19, Mn1, Mnd1, Mocos, Mocs1, Mocs2, Mogs, Morf4l1, Morf4l2, Mospd2, Mpnd, Mpzl2, Mrap, Mrc1, Mreg, Mroh2a, Mrpl14, Mrpl15, Mrpl52, Mrps10,
Mrps18b, Mrps31, Msmo1, Msr1, Msrb1, Mtarc2, Mtch2, Mthfs, Mtnr1a, Mttp, Mtus1, Muc16, Mvb12a, Myo1b, Myo1e, Myrf, N4bp2, N4bp2l1, Naa60, Naa80, Naaladl2, Nab1, Nabp2, Naca, Nadk2,
Nags, Naprt, Nars1, Nars2, Nbr1, Nck1, Ndrg2, Ndufa6, Necab1, Necap1, Nectin1, Nectin2, Nek6, Nfib, Nfix, Nfkbia, Nfyb, Nifk, Ninj1, Nipsnap1, Nlrc5, Nlrp12, Nnmt, Nop53, Nostrin,
Npc1, Nploc4, Nqo2, Nr0b2, Nr1d1, Nr1h3, Nr1i2, Nr1i3, Nr2c1, Nr5a2, Nrbf2, Hrg, Nrn1, Nsmf, Nsun2, Nt5dc3, Ntm, Nucb1, Nudcd1, Nudcd2, Nudt7, Nup155, Nxpe2, Oaf, Oat,
Ociad2, Ogfr, Oit3, Onecut1, Onecut2, Optn, Orm1, Ormdl1, Ormdl3, Os9, Osbpl1a, Oser1, Osgin1, Ostn, Otc, Otulin, Oxr1, P2rx4, P2ry4, P4hb, Pa2g4, Pacsin3, Palmd, Paox, Pard3,
Parp12, Parp14, Parp16, Parp6, Parp9, Pcdh1, Pcmtd1, Pcsk6, Pcsk9, Pcyox1, Pcyt2, Pdcd4, Pde3b, Pde6c, Pdia5, Pdlim1, Pemt, Perp, Pex13, Pex14, Pex16, Pex6, Pex7, Pfkfb1, Pglyrp2,
Pgm1, Pgrmc1, Pgrmc2, Phaf1, Phlda1, Phyh, Pid1, Pigr, Pik3ap1, Pip4k2b, Pir, Pithd1, Pitpnb, Pitpnm2, Pitx3, Pja1, Pkp2, Pla1a, Pla2g12b, Plbd1, Plbd2, Plcxd2, Plekhb1, Plg, Plin2,
Plod1, Plpp3, Pls3, Pltp, Plxnc1, Pm20d1, Pmf1, Pmm2, Pmvk, Pnkd, Pnp, Pnpla7, Pnpla8, Pnpo, Rbp4, Pomp, Pon1, Pon2, Pon3, Postn, Pou2af2, Pp2d1, Ppa1, Ppdpf, Ppip5k2,
Ppm1a, Ppm1b, Ppp1r15b, Ppp1r3b, Ppp1r3c, Ppp2r2d, Ppp2r5a, Ppp2r5d, Ppp4r3a, Pprc1, Pqbp1, Prdx1, Prdx4, Prdx5, Prelp, Prep, Prg4, Prkar2a, Prkcsh, Prkd3, Proc, Pros1, Proser2, Prox1, Proz,
Prps1, Prpsap1, Prr16, Prrg2, Prxl2c, Psd3, Psen2, Psma1, Psma4, Psma6, Psmb1, Psmb10, Psmb2, Psmb6, Psmb7, Psmb8, Psmc1, Psmd11, Psmd12, Psmd4, Psmd7, Psmd9, Psme1, Psme2, Pten,
Ptgr3, Ptms, Ptp4a1, Ptp4a2, Ptpmt1, Ptpn12, Pxdc1, Pxmp2, Pxmp4, Pygl, Qdpr, Qpct, Qpctl, Qprt, Qsox1, Rab30, Rab32, Rab43, Rab5if, Rab9, Rack1, Rad23b, Raf1, Ramp1, Ranbp10,
Rap2c, Rapgef4, Raph1, Rarres1, Rarres2, Rassf3, Rbbp4, Rbfa, Rbfox2, Rbm8a, Rcbtb1, Rcbtb2, Rcc2, Rcl1, Rdh11, Rdx, Reep3, Reep6, Rel, Rela, Reln, Repin1, Retreg2, Retreg3, Rexo2,
Rfx4, Rgn, Rgr, Rhod, Rhou, Rhpn2, Rilp, Ripk2, Ripply1, Rmdn2, Rmnd5a, Rnase4, Rnaseh2a, Rnd1, Rnf103, Rnf114, Rnf125, Rnf13, Rnf130, Rnf141, Zfp36, Rnf144b, Rnf149, Rnf169, Rnf217, Rnf39,
Rnf4, Rnf43, Ropn1l, Rora, Rp9, Rpl13a, Rpl17, Rpl18a, Rpl19, Rpl22, Rpl23, Rpl23a, Rpl24, Rpl26, Rpl27a, Rpl3, Rpl30, Rpl36a, Rpl36al, Rpl37a, Rpl39, Rpl4, Rpl41, Rpl7, Rpl7a, Rplp0,
Rplp1, Rpn2, Rps10, Rps14, Rps15, Rps16, Rps18, Rps2, Rps20, Rps24, Rps25, Rps26, Rps27a, Rps27l, Rps3, Rps3a1, Rps4x, Rps5, Rps8, Rps9, Rpsa, Rras, Rrbp1, Rrp15, Rspo3,
Rtp3, Rtp4, Rxra, Rxrg, S100a13, S1pr1, S1pr5, Saa4, Sanbr, Sar1b, Sardh, Saysd1, Sds, Sc5d, Scamp1, Scap, Scara3, Scarb1, Scarb2, Sco2, Sdc1, Sdc2, Sdc3, Sdf4, Sdr42e1,
Sdr9c7, Sebox, Sec14l2, Sec16a, Sec16b, Sec23a, Sec24a, Sec24d, Sec31a, Sec63, Selenof, Selenoi, Selenoo, Selenop, Selenos, Selenow, Selp, Sema4g, Sephs2, Serbp1, Serinc5, Serp1, Serpina10, Serpina12, Serpina6,
Serpina7, Spic, Serpinc1, Serpind1, Serpinf1, Serpinf2, Serping1, Setd1b, Setdb2, Sfmbt1, Sfr1, Sftpd, Sgf29, Sh3bgrl, Sh3bgrl2, Sh3d19, Shfl, Shld2, Shld3, Shmt1, Shpk, Shroom1, Shtn1, Siae, Sidt2,
Sigmar1, Slc10a1, Slc15a4, Slc15a5, Slc16a10, Slc17a2, Slc17a4, Slc19a2, Slc1a2, Slc20a2, Slc22a15, Slc25a1, Slc25a13, Slc25a15, Slc25a20, Slc25a22, Slc25a23, Slc25a32, Slc25a44, Slc25a47, Slc26a1, Slc27a5, Slc29a1, Slc2a9, Slc30a10,
Slc31a1, Slc35d1, Slc35d2, Slc35e1, SLC35E2B, Slc35g1, Slc38a2, Slc38a3, Slc38a4, Slc39a14, Slc39a4, Slc40a1, Slc41a2, Slc43a1, Slc45a3, Slc49a4, Slc66a2, Slc6a13, Slc6a16, Slc7a2, Slc8b1, Slc9a9, SLCO1B3, Slco2a1, Slco2b1,
Smad1, Smad9, Smap2, Smarcd2, Smc5, Smim10l1, Smim13, Smlr1, Smoc1, Smu1, Smyd1, Snd1, Sntb1, Snx10, Soat2, Sod1, Sorbs2, Xdh, Sox5, Spart, Spast, Spata22, Spc24, Spcs2, Spns1,
Spon2, Sppl2a, Spryd4, Sptbn2, Sptssa, Sqor, Sqstm1, Srd5a1, Srp72, Srp9, Srpra, Srrm4, Ssr3, St3gal1, St3gal3, St3gal4, St3gal5, St6gal1, St6galnac6, St7l, Stab1, Stab2, Stap2, Stard10, Stard13,
Stard7, Stat2, Stat3, Stat5b, Stau1, Stbd1, Steap3, Steap4, Stim1, Stk11, Stk4, Stom, Strap, Sub1, Sult1a1, Sult1b1, Sumo3, Sun2, Suox, Surf4, Susd4, Syt1, Tank, Taok3, Tapbp,
Tapbpl, Tapt1, Tars1, Tbc1d15, Tbc1d24, Tbc1d2b, Tbc1d8, Tbx3, Tcf7, Tcirg1, Tcp11l2, Tdo2, Tedc2, Tex12, Tex2, Tfpi2, Tfr2, Tgds, Tgfa, Tgfbi, Them4, Timcc, Timm17b, Timm21, Tinagl1,
Tirap, Tk1, Tlcd2, Tlcd4, Tle5, Tm4sf4, Tm6sf2, Tm7sf2, Tmbim1, Tmc7, Tmcc1, Tmed2, Tmed5, Tmem167, Tmem183a, Tmem205, Tmem219, Tmem220, Tmem243, Tmem248, Tmem38b, Tmem50a, Tmem63b, Tmem86b, Tmem97,
Tmem98, Tmprss6, Tmt1b, Tmtc2, Tnfaip8l1, Tnfrsf11b, Tnfrsf1a, Tnfrsf1b, Tom1l2, Tomm70a, Tor1a, Tor1aip2, Lcp1, Tpst1, Tpst2, Trafd1, Tram1, Tram2, Trem2, Trex1, Trh, Trib1, Trib3, Trim14, Trim28,
Trip4, Trmt10c, Trmt112, Trp53inp1, Trpc4ap, Tspan12, Tspan31, Tst, Ttc23, Ttc38, Ttc39b, Ttc39c, Ttpa, Ttr, Tuba1c, Tubb2a, Tubb4a, Tubg1, Tut7, Txlng, Txndc15, Txndc5, Txnrd2, Tymp, U2af1,
Ube2b, Ube2d3, Ube2e2, Ube2e3, Ube2g2, Ube2h, Ube2j2, Ube2l6, Ubxn1, Ugcg, Uggt1, Ugp2, Ulk1, Ulk2, Unc93b1, Ung, Upb1, Upp2, Uqcrq, Urad, Uroc1, Usf2, Usp10, Usp14, Usp18,
Utp14a, Utp3, Vcpip1, Vezt, Vipr1, Vkorc1, Vkorc1l1, Vmo1, Vmp1, Vsig4, Vtn, Vwa3b, Vwce, Wapl, Wbp1l, Wdtc1, Wfdc1, Whamm, Wrnip1, Xbp1, Xiap, Xk, Xkr9, Yod1, Ythdf1,
Zap70, Zbtb7b, Zc3hav1, Zcchc2, Zcchc24, Zdhhc6, Zeb1, Zfand2b, Zfand4, Zfand6, Zfhx4, Zfp260, Zfp281, Zfp36l1, Zfp36l2, Zfp385a, Zfp385b, Zfp598, Zfp622, Zfp652, Zfp750, Zfpm1, Zfyve1, ZNF395, ZNF707,
Znrf1, Zpr1, Zranb1, Zyg11a

Down-regulated or lower (1482):
Pgap6, Atp2a3, Bex4, Kidins220, Reep5, Sema3c, Eef1akmt3, Hoxc6, Cyp19a1, Sytl2, Mapk4, Slc43a2, Slc51a, Arl6ip1, Gprc5c, B4galnt3, Slc22a17, Trim35, Slc3a2, Esrp1, Uaca, Wdr31, Kcnj11, Endod1, Trpv4,
Tbc1d10a, Gpx3, Hmgn3, Lrrc31, Tmem178, Mlph, Glg1, Bicc1, Rnf181, Foxc1, Plscr2, Islr2, Rab34, Cbx6, Pik3r3, Lrba, Arhgap24, Dnase1, Fnbp1l, Ralgapa1, Arhgef17, Sostdc1, Emx2, Six4, Upk1a,
Adrb2, Xpnpep2, Slco4a1, Ppp1r1a, Tspan15, Pkm, Slc1a1, Guca2a, Phactr2, Itgav, Gga2, Acad10, Hexb, Rab11fip3, Smtnl2, Syne4, Eddm3b, Dab2ip, Ahcyl2, Tmem150c, Tmprss9, Oxct1, Specc1, Hoxc10, Prcp,
LOC728743, Gys1, Hmgcll1, Col1a2, Unc119b, Ptpro, Tmprss2, Tmem213, Ranbp3l, Prkag3, Lamb1, Slitrk6, G6pdx, Pdxp, Smtn, Psca, Hoxd8, Paqr5, Cyb561, Galk2, Acy3, Fblim1, Pepd, Cysrt1, Stard8,
Ipcef1, Lpl, Trim63, Rnf208, Tbc1d22b, Calm3, Chic1, Aifm3, Gng12, Plaat1, Zfp704, Fxyd4, Enpp6, Itga1, Ppp1r16b, Aldoa, Plekha1, Etv1, Ldhd, Pip4k2c, Slc35f3, Angpt1, Tmem229a, Galnt14, Muc20,
Colgalt2, Plau, Pde1a, Acvrl1, Wscd2, Adgrg1, Slc18a1, Guca2b, S100g, Atp1b1, Slc6a18, Snx6, Oxsr1, Mgat4a, Atp6v0e2, Spns3, Sec14l3, Tpcn1, Sh3bp4, Kctd14, Fat2, Lmo7, Cystm1, Plcl1, Cldn19,
Espn, Depdc1b, Ca9, Dennd3, Synpo, Sp5, Dnal4, Arpin, Wfdc2, Slc14a2, Susd2, Isyna1, Actg1, Slc5a11, Inpp5j, Rap1gap, S100a6, Gna14, Bicd1, Kif12, Cd34, Tmem72, Pyroxd2, Kcnk1, Kl,
Robo3, Sptlc2, Bbs2, Hps3, Itga3, Jam3, Gramd1b, Fut8, Card10, Ap1m2, Mpv17l, 4933427D14Rik, Scamp5, Prkcd, Crtap, A4gnt, Mvb12b, Cfap52, Tprn, Scnn1a, Rtl5, Mgat4b, Osbpl8, Mpp1, Kif20b, Fbxo40,
Spink8, Cacnb4, Adm2, Mfap3l, C1qtnf12, Efhd1, Tacstd2, Mapre2, Ntng1, Pdss1, Rab3ip, Uap1l1, Tox3, Sdk1, Ucp2, Slc7a13, Arhgef39, Lztr1, Phc1, Rere, Dync2li1, Hao2, Necap2, Spns2, Adamts15,
Pgap3, Lpar3, Pcsk5, Sema3g, Greb1l, Tbc1d1, Arhgef28, Nus1, Ramp3, REN, Spire1, Fam81a, Mtmr12, Col4a3, Ifnlr1, Mapk8ip1, Rnf212b, Slc5a9, Slc17a1, Src, Ccser1, Dcbld2, Zfp185, Kbtbd11, Add3,
Evc2, Cys1, Zpbp, Sult2b1, Rflnb, Sigirr, Pkia, Tmem52, Irx1, Crim1, Pdha1, Ankrd29, Syde1, Slc22a2, Mcur1, Crym, Hmgn2, Lypd2, Lhx1, Slc1a5, Adam15, Ndrg1, Skida1, Spsb4, Ugt3a1,
Rps6ka6, Cldn8, Ptpdc1, Pax8, Cdhr2, Malrd1, L1cam, Lrp2, Fbxo7, Slc17a3, Slc22a6, Bcl7a, Asb9, Cdr2, Mapt, Cd24a, Dlg5, Tmed8, Tmem171, Mgp, Kcnj16, Smo, Egf, Elovl7, Pitx2,
Rgl1, Wnk1, B3galt5, Hhatl, Rhov, Nccrp1, Pter, Thbs1, Myh9, Mroh7, Smcp, Pcdh17, Myom2, Slc3a1, Mturn, 4833439L19Rik, Sptbn1, Col4a5, Wnk4, Veph1, Ccdc170, Htra1, Apbb2, Nexmif, Aco2,
Hsd11b2, Ier3, Ccdc85a, Ovol1, Agrn, Gper1, Susd3, Myh7b, Ctnnal1, Mboat1, Tmem26, Nck2, Sema3b, Pde4d, Gatm, Nudt19, Septin11, Tpd52, Tchh, Tmem238l, Plcg2, Hoxd3, Sik1, Tln1, Esrrg,
Cndp1, Tet2, Vps8, Slc25a30, Chchd6, Abcc4, Mark2, Erich6b, Higd1c, Slc26a4, Osbpl6, Manba, Ca2, Prss8, Fam20b, Col4a6, Pigq, Macrod2, Nherf4, Slc67a2, Tctn2, Ssbp4, Kazn, Ano6, Gpm6a,
P2rx5, Klhl14, Prps2, Abhd14a, Arrdc1, Ckb, Selenom, Myo9a, Vstm2a, Pvalb, Plekhd1, Pfn4, St8sia6, Trdn, Wnt11, Tpk1, Chpt1, Lad1, Calml3, Nphp4, Jag1, Gal3st1, Dok4, Umod, Mat2a,
Tnn, Cela1, Kifap3, Slc4a4, Agps, Myo5a, Zfp503, Tmem169, Ripor1, Tulp3, Kcnj10, Soat1, Stxbp4, Ubxn10, Mcrs1, Boc, Kif27, Castor2, Katnb1, Myof, Rsph9, Clstn1, Arhgap32, Gng4, Itpr3,
Ttc22, Igfbp7, Kctd1, Pfn3, Tfcp2l1, Plp2, Eps8, Pacc1, Pdzk1ip1, Nhs, Ezr, Kifc3, Cryl1, Kcnj13, Jup, Mep1b, Frk, Galc, Nkain1, Cfap65, Shroom3, Hps5, Ift22, Etv6, Noct,
Id4, Afap1l1, Mcm2, Bmp6, Slc34a3, Ak1, G6pc3, Gnb5, Pls1, Rapgef3, Tmigd1, Tns1, Shisa3, Tmem86a, Tanc1, Hcar1, Fabp3, Piezo1, Pde4c, Lrrc1, Pgpep1, Arrb1, Rps6ka3, Nbeal2, Vgll3,
Ca12, Slc67a1, Cldn16, Kcnip2, Dab2, Shd, DYNLT2, Tomm20, Tex9, Cyfip2, Lrrc66, Dnaaf19, Gnpda1, Pals1, Samd9l, Eif4g3, Agap1, Hoxa5, Ptger3, Slc13a4, Hnf1b, Gpr160, Adcy6, Cenpe, Nphp1,
Ankib1, Cttnbp2, Sall2, Odc1, Stk36, Myo15b, Mlec, Wwc2, Slc22a4, Slc12a3, Tbx2, Hoxb5, Ncoa7, Wwc1, Adgrl1, Nxph4, Fmo2, Abca4, Ncs1, Tyw3, Folh1, Patj, Glod5, Maf, Fa2h,
Prdm16, Lrrc52, Nrxn2, Neurl1a, Sema4b, Dipk1b, Sptlc3, Ift56, Pde7a, Asah2, Slc5a2, Mdk, Prima1, Scoc, Rrh, Sema4d, Ccdc27, Slc22a5, Galnt18, Dock9, Emp1, Sfrp2, Cd36, Clic5, CKMT1B,
Sfrp1, Atp5if1, Gpc4, Snx1, Aebp1, Lrrc19, Mras, Mcoln3, Cubn, Slc36a2, Stox2, Cyp4b1, Zdhhc23, Pmepa1, Ddo, Lgals12, Arhgap44, Trak2, Ctdspl, Ppm1h, Lypd6b, Rgs11, Ppic, Aqp6, Aqp7,
Slc14a1, Stard3nl, B3gnt7, Usp20, Slc7a9, Wdr72, Igf1r, Cadm4, Pigh, Shisa4, Dusp15, Agtrap, Cav2, Dach1, Ddr1, Spag5, Irx2, Nipal3, Myh11, Wls, Prom1, Satb2, Gcnt1, Cachd1, Crb2,
Il7, Adamts16, C1qtnf3, Smpdl3a, ZNF7, Tspan5, Mcf2l, Trim7, Bcl2l14, Podxl, H2ac25, Adra2a, Rabl6, Pbxip1, Ak4, Cul9, Slc5a8, Rab11fip4, Afap1l2, Hoxd4, Dnaaf9, Whrn, Slc6a20b, Esrra, Utp20,
Crocc, Fzd1, Atp6v0a4, Cox6a2, Sergef, Ppt2, Arhgef38, Pcolce, Zmynd10, Slc9d1, Bcat2, Erich4, Acvr1b, Hoxa11, Spp1, Csrp2, Snx8, Timp3, P2rx1, Bdh2, Klhdc9, Ydjc, Slc25a51, Myl9, Iqgap1,
Lmx1b, Tcaf1, Rgs2, Tln2, Trpv5, Tmem231, Lgals3, Slc12a1, Bcam, Krt5, Tmem116, Neurl4, Ldaf1, Slc4a9, Tbx10, Auts2, Trabd2b, Myo5b, Abr, Slc7a8, Pak1, Ildr1, Def8, Hk1, Tmem185b,
Prr35, Syne2, Ift122, Ccnd1, Adgra2, Kcne1, Gnai1, Tmem52b, Muc1, Mecom, Tspan13, F2rl1, Klhdc8a, Wnt7b, B9d1, Tnfrsf21, Rab3il1, Dusp18, Slc19a1, Eya2, Scnn1b, Tnrc18, Cdhr5, Atp1a1, Pkhd1,
Pbx1, Tmem252, Slc9a1, Sms, Slc19a3, Hoxd9, Lynx1, Nxph3, Tmem45b, Ush1c, Krt15, Fundc2, Tfap2b, Cyp27b1, Hus1, Trpm6, Aqp1, Ugt8a, Ocrl, Ivns1abp, Edn3, Pou3f3, Epb41l3, Npnt, Cacnb3,
Igf2r, Asb15, Oaz2, Gp2, Nxpe3, Zfp641, Ctbp2, Tctn1, Fut9, Zbtb47, Lgals1, Igsf9, Slc44a4, Pdgfb, Mboat2, Pdzd2, Cdc42se1, Hoxa7, Slc4a1, Slc39a5, Galns, Dusp9, Mycbp2, Slc13a1, Tedc1,
Zfp706, Parp8, Slc7a1, Ldhb, Rcan2, Osr2, Kcnj15, Slc23a2, Myo7b, Golm2, Sbk1, Miox, Sox13, Sh3tc2, Kcns3, Col4a1, Dnajc12, Lzts3, Slc9a2, Zpld1, Syt17, Slc16a14, S100a11, Gipc2, Agpat1,
Plekha7, Zmynd8, Pcdhga11, Slain1, Cfap36, Gsn, Ppip5k1, Enah, Sorl1, Dpep1, Tinag, Crispld2, Slc25a19, Slc22a8, Mrtfa, Slc26a1, Vill, Bnc2, Igsf11, St6galnac5, Hmgb2, Fhl1, Glis2, Adhfe1, Ppp1r1b,
Nuak2, Slc30a2, Gata3, Pth1r, Slc16a9, Gab2, Cryab, Tmem87a, Sim2, Bmp7, Ppt1, Plod2, Cldn7, Fam217a, Ybx2, Foxd1, Cndp2, Mycbpap, Slc45a4, Cd63, Prkd1, Srcin1, Podn, Slc8a1, Muc4,
TP53BP2, Glb1, Pdzrn3, Snx31, Cwh43, Slc2a4, Cyp1b1, Rbm11, Tlcd5, Cx3cl1, Lrpap1, Slc29a3, Thsd7a, Zbed3, Morn4, Fstl1, KIAA1614, Ubiad1, Far1, Sri, Arg2, Bsnd, Rragd, Dync2h1, Cav1,
Slc35f2, Nox4, Tenm4, Ywhaz, Ptdss2, Vldlr, Map3k9, Psat1, B3gat2, Rassf2, Nkx3-1, Ptgfr, Mgat3, Setbp1, Fgfbp1, Scnn1g, Phlda2, Notch3, Tspan3, Ttc28, Slc5a1, Ehf, Cuedc1, Nalf2, Atp6v1c2,
Glb1l2, Syngr1, Napsa, Palm3, Slc35b4, Cxcl16, Syt14, Glb1l, Pou6f1, Itga6, Dnajc18, Dtx3, Ogdh, Gjb6, St14, Atp6v1a, Hbegf, Megf8, Artn, Rimkla, Erln, Spmip3, Fam107a, Cryz, Ltbp3,
Smim1, Rassf10, Cytip, Avpr2, Pkd2, Zc2hc1a, Casz1, Cux1, Mogat2, Ninl, Aktip, Best3, Nphs2, Sox4, Slc7a7, Insrr, Mast4, Arnt2, Ephb3, Hoxa6, Glis3, Kdf1, Mrps6, Mast2, Ntn1,
Kcnq1, Stc1, Slc22a13, Bicdl1, Prr5, Tbc1d19, Flrt1, Calml4, Limch1, Clcn5, Fbxo44, Grip1, Ttc8, Egfl6, Slc25a35, Krt80, Srgap3, Sel1l3, Tmem207, Cdh16, Drc10, Mpped2, Vdr, Papss1, Hs6st2,
Evc, Abcc1, Ror2, Hoxb8, Zfp697, Sh3gl2, Col19a1, Cotl1, Bltp2, Ano9, Gprc5b, Epcam, Sufu, Dleu7, Adora2b, Aldh1a3, Slc16a4, Trps1, Cabin1, Mfge8, Ackr3, Acyp2, Mgst3, Prom2, Fxyd2,
Celsr2, Asb11, Tagln2, Stra6, Gdf11, Anks6, Ubxn2b, Scn4b, Matn4, Lama5, Cavin3, Gas6, Igfbp5, Plscr4, Dgkh, Kcnh2, Rgcc, Slc25a3, Gpx6, Add1, Pla2g3, Pdlim2, Tmem174, Tcn2, Plxdc2,
Tmbim4, Baiap2l2, St3gal6, Plxna1, Acta2, Vil1, Gck, Pclo, Cln6, Treh, Cdkn2b, Hepacam2, Ptpn13, Alpl, Vdac1, Peds1, Cers6, Gk5, Rtn4r, Iqsec2, Ptges, Atp11a, Pde8b, Ampd3, Chd3,
Aqp4, Meis2, Slc6a15, Slc6a8, Hspg2, Sptssb, Nipsnap2, Nhlrc4, Arhgap22, Myo3b, Calb1, Macroh2a2, Clrn3, Adra2b, Chrna4, Ccdc88c, Cdkn1c, Slc27a1, Trib2, Fmnl1, Aqp3, Rhbg, Hoxb2, Atp6v1b1, Atp6v1b2,
Phldb2, Epb41l1, Nbl1, Meox2, Acot6, Cenpb, Prr15l, Lmtk2, Atp6v1g3, Lrrn1, Slco3a1, Slc51b, Cpt1b, Tax1bp3, Hoxc9, Serpinh1, Rhcg, Tead1, Mroh1, Mymx, Arhgap10, Grb10, Cfap119, Stx7, Flna, Slc7a6,
Vwa2, Tmem139, Mtor, Mogat1, Wdr35, Map3k15, Phyhipl, Irak1bp1, Wtip, Fbln5, Slc35e3, P3h2, Cit, Dpp7, Slc25a36, Lama3, Col4a2, Emx1, Samd10, Bmp4, Sbspon, Ptpn14, Cldn2, St8sia1, Trio,
D630045J12Rik, Ascc1, Ahnak, Slc9a3, Arhgef2, Foxi1, Sypl2, Erbb2, Rab11fip5, Kctd17, Slco4c1, Lrp11, Fancd2os, Tspyl4, Cidea, App, Trpv6, Hoxb9, Osbpl3, Nbea, Llgl2, Ca4, Aacs, Slit2, Scamp2,
Chl1, Inava, Slc2a5, Cpne4, Hoxa10, Fmn1, Slc2a12, Cd200, Hoxd11, Hoxa3, Pax2, Osbpl5, Ggt1, Ankrd34b, Cldn4, Clic1, Sim1, Speg, Hoxc8, Frzb, Slc26a7, Apela, Ankrd12, Gnaz, Vwa1,
Foxc2, Aoah, Slc28a1, Myo5c, Galnt3, Dmtn, Phkb, Plet1, Dst, Fhod3, Lurap1, Slc2a1, Hoxb6, Spint1, Zmiz1, Metrnl, Cspg4, Glis1, Herc3, Slc12a2, Zfp618, Vav3, Rhbdf1, Kcnj1, Bbs1,
Tpbg, Clcn3, Gpc5, St6galnac2, Fibin, Itpr1, Map3k7cl, Nhsl2, Scube3, Evpl, Gss, Elf3, Arid3a, Spink1, Cers5, Pdzk1, Snn, Pakap, Chst7, Tspan14, Ttyh3, Slc25a4, Kcnc2, Gmpr, Frmpd1,
Acss1, Lrrk2, Ralgds, Tshr, Kmt5c, Amn, Abca13, Gls, Ajuba, Rhoc, Palm, Tspan8, Tsc22d1, Vps37d, Dnaaf4, Eps8l3, Ahi1, Esrrb, Hoxc4, Acox3, Degs2, Gipc1, Nes, Fam110d, Rgs6,
Galnt11, Shroom4, Steap1, Dzip1, Tnfsf10, Ehd4, Insl6, Plat, Misp, Ptpn18, Pcgf2, Lgmn, Ankrd24, Tmc6, Cbl, Cgnl1, Tnc, B3galnt1, Plcd1, Steap2, Sestd1, Il17re, Renbp, Tns3, Morn2,
Pard6b, Apeh, Slx4, Kif3a, Sugct, Slc34a1, Rrad, Ift38, Ift88, Npdc1, Ehd2, Arhgef16, Vti1a, Gdpd5, Arl2bp, Gpr137b, Rhpn1, Fuca2, Capg, Card14, Oxgr1, Nf2, Tab1, Xpnpep1, Sgpp2,
Tmem164, Erlin2, Ttc12, Bdnf, Tbc1d13, Hoxb4, Pcbp3, Rap1gap2, Pfkp, Ezh1, Bspry, Tldc2, Klrg2, Ift43, Rbm47, Epdr1, Tmem9, Lrrcc1, Dbn1, Cdk16, Tmem65, Msn, Corin, Capn13, Kcnj12,
Ankrd13c, Ppp1r9b, Prdx5, Smim24, Blnk, Fgf9, Stk39, Mtmr11, Slc16a13, Ca5b, Limk2, Rogdi, Cds1, Myo6, Tle3, Cyba, Fermt1, Alx1, Idh3a, Ro60, Perm1, Ebf1, Klhl36, Arsb, Ptk7,
DEFB116, Dao, Usp43, Myo19, Il10rb, Hdac7, Cda, Hdac6, Tmem8b, Fads3, Tnfaip8, Tmem50b, Rhoq, Tanc2, Osbpl10, Trim47, Rilpl2, Thnsl2, Aspa, Spire2, Bend5, Sv2a, Folr1, Abcc5, Hoxc5,
Krt7, Acot9, Nedd9, Lamc1, Sod3, Zdhhc1, Taf9b, Sema5a, Ccdc6, Ace, Pdk3, Fam171a1, Tecpr1, Cdkl1, Lrrc8b, Ace2, Lratd2, Rnf183, Chst3, Prss35, Snx29, Rp1, Itgb8, Col4a4, Slc23a3,
Xylt1, Phgdh, Tmem106a, Fam151a, Plekhb2, Olfm4, Arhgap1, Cgref1, Lama1, Scai, Sh3tc1, Klhdc7a, Slc39a10, Zfp462, Blvra, Cldn10, Hspa12a, Tspan1, Slc5a3, Tchhl1, Lrp10, Zfp711, Tsc22d4, Mtcl1, Adap1,
Gpc1, Akr1a1, Trim13, Marchf9, Hoxd10, Tmed6, Slc12a6, Rapsn, Rab6b, Tafa5, Epn3, Dzip1l, Idh2, Scin, Gata2, Ehd1, Spata6, Ank3, Gyg1, Sall3, Gltp, Mapk13, Arhgap27, Plekhh1, Zfp827,
Bbx, Adissp, Slc60a1, Eeig2, Slc13a3, Mep1a, Cfap69, Slc13a2, Slc52a3, Cd164l2, Gm2a, Lctl, Marveld3, Cnksr1, Prkcz, Pfn2, Clip2, Akr1b1, Dnajc13, Ppp1r26, Prnp, Mccc1, Foxred2, Fn3krp, Prob1,
Casr, Aif1l, Cltrn, Nenf, Polr3e, Ralb, Hmx2, Sfxn3, Afap1, Stx3, Sap30, Irx3, Aqp2, Ift57, Phactr1, Fras1, Mllt11, Atxn7l2, Chpf, Ptpru, Pappa, Tes, Sypl1, Hsf2bp, Large2,
Itgb6, Cckar, Clip4, Hoxb7, Itgb4

Study: GSE157594
